Organism: Homo sapiens
Source: Harmonizome dataset LINCS L1000 CMAP CRISPR Knockout Consensus Signatures
Set type: gene perturbation
Association: gene-gene associations by differential expression of gene A following perturbation of gene B
Measurement: gene expression by L1000 assay

Increased expression (249):
HSPA1A SERPINB2 S100P GPX3 SLPI IFI27 AKAP12 HSPB8 PTK2 LCN2 RRAGD KLK11 DNAJB6 TNNT1 KLK6 CXCL8 KLK10 RGS5 DEFB1 MAL KLF6 DHRS2 HSPB1 ECM1 IGF2BP3
TSPAN8 ATF3 TCN1 THBS2 PPP1R15A JUP UGCG CSRP2 RAB11FIP1 AEBP1 CRCT1 C3 FIS1 MSLN RHCG TNNC1 DNTT PMAIP1 INHBA NDRG1 PSCA SERPINB1 MID1IP1 GALNT14 UBE2L6
MVP IRS2 CLTB CHAC1 EGR1 CSTA SH3TC1 LGALS3BP ASCL1 ANXA3 MAGEA3 PERP SLC18A1 TRIM29 CDKN1A MYRF ABCG1 ATF4 TJP2 ERAP2 SPRR3 KRT7 SPRR2B JUNB HTR2B
MX1 SCEL GSTP1 GLTP BMP2 BAG3 TRIM16 PCNA PHLDA1 IFIT3 TGM1 CRYAB DDIT3 CRISP3 PEG10 TTN TNFAIP2 NRCAM GADD45B P4HA2 IL1RN SULT1C2 SERPINB8 S100A9 IL6
KLK7 PDZD2 GAB2 AK1 PIEZO2 S100A7 CXCL2 CALB1 PLAT SPATS2L LPIN1 TNIP1 RUNX1 SLC19A2 SPINK1 SGCE TRIB3 TNFRSF10B HERC5 FOLR1 HMOX1 PFKFB3 SPRR1A PALLD KLK8
TENT5A KRT14 SRPX PI3 IFRD1 KLHL24 PITX1 KLK5 KLHL41 MUC16 LOC105375355 CNOT4 NFKBIA ME1 INPP4B FYN ELF1 NOP56 CXCL5 SORBS3 CLEC11A IRF1 ZBED2 ADAMTS1 FRMD4B
TIPARP SPRR1B FOSL2 ARPC5L PNMA2 MX2 THBS4 TCF4 STK24 PXDN IER3 TDRD7 PODXL ZNF83 VPREB1 RFTN1 BAMBI AREG TMEM176B FOXO1 TNFSF4 SOX4 AKAP8L C1S ELK3
IL1A GRWD1 IFI44L CKM AKR1B1 STK10 RASSF2 TACSTD2 AMDHD2 MN1 PYCARD RCAN1 KLF4 ABLIM1 ANKRD10 PPFIBP1 FASTKD5 PEG3 MAFF EFNA1 DMTF1 HSPA6 STON1 ISG15 DCN
FN1 GULP1 TCTA MYOF HLX DEPP1 DPYSL2 CHST11 LMCD1 MAP1LC3B H2BC5 GRN GYPC RHOF SERPINA5 LAMA2 SMPX ZKSCAN1 RALA H2BC12 SIK1 DDIT4 MAGEA4 TPPP3 ISG20
JAM3 STX3 MELK POLDIP2 KLK13 BEX4 DAPK1 MYOT ALDH3A1 CASP2 IL15 FILIP1L ARG1 PDE4DIP SINHCAF GCH1 SCNN1A BMAL2 RABAC1 PLLP TUFT1 TPST1 ESRP1 HEATR1

Decreased expression (249):
OLFM4, TXNDC9, TMEM158, CHKB, CD320, LMO3, CPA3, LSM5, CHI3L1, ANPEP, PLA2G4A, CAMKK2, SLC6A8, KIF20A, ARNT2, FABP1, MYBL1, SELENBP1, ITGAE, LGALS13, JCHAIN, TRPS1, DEFA5, SRC, PCP4,
HS2ST1, CXCL14, CLCA1, NTRK2, KLRB1, NTS, C1orf115, SEMA4C, SLC25A15, NCAPD3, NAV2, SH3BGRL, DEFA6, FGFR2, SSX2IP, CCNE2, HGSNAT, HAT1, SFTPA2, SUB1, MMP12, ACTR3, CD40, PID1, DUOX2,
APLP2, POLE2, NETO2, SFTPB, SLC2A4RG, MCOLN1, NMU, GPA33, SLC26A3, ACSL5, SLC26A2, A2M, TNC, IGFBP5, VTCN1, C4BPA, ELAPOR1, CADPS2, RFNG, ARFGAP3, ADORA2B, LGALS1, ELOVL5, FCGBP, MICAL2,
MAOA, HMGB3, TMT1A, DCXR, DHRS11, HSD17B6, PBX1, NRGN, TMEM14B, ZG16, COL3A1, GCLC, COL1A2, ADAMDEC1, HNMT, RTN1, FCER1G, TFAP2A, CNNM3, REG3A, WFDC1, TPSAB1, CSF2RB, TMEM131, SRGN,
HCRT, FASN, AKR7A3, SLC37A4, SLC47A1, NELL2, ACSM3, GLUL, BTBD2, MMP7, RPS6KA5, ACAT2, ATP11B, OIP5, IL2RB, REG1B, MEX3D, ADAM9, ADARB1, COXFA4, CNN3, CMPK1, KYAT3, XCL1, DMBT1,
RBM8A, NEK2, DNASE1L3, POSTN, ZMIZ2, MEST, PLA2G7, SIRT3, CXCL9, SRP9, HYOU1, PIGR, MSH2, GGH, HNRNPA3, CD38, GALNT10, MUC2, SLC16A1, SERPINI1, PPP1CB, ANGEL2, NR2F1, NAT2, AGL,
SEC23A, COL4A5, LYZ, PARM1, MT1F, DLGAP5, PRF1, CADM1, LEFTY1, TBX3, EPHX1, TCFL5, GZMB, EXPH5, PDZRN3, MAP3K5, OGFOD3, MIA3, NPM3, THAP12, GZMA, OLFM1, PBLD, XK, CCR5,
NIPSNAP2, GPM6B, CYBRD1, HLA-DOB, ENTREP1, SV2A, TYROBP, ASPM, EFHD1, SDC2, MAD2L1, SPTSSA, PTP4A2, RPS4Y1, CALML4, TTC19, ACP5, NBPF10, MT1M, KCND3, SLC27A3, MS4A12, LRRC8B, TDP2, ZNF239,
SFTPC, NDNF, FZD5, TMSB15A, VSNL1, CD96, MTCH2, PIMREG, PTGS2, SELENOF, MPZL2, PTPN4, TGFBI, NUSAP1, PLOD2, PRC1, ARHGEF9, GTSE1, NCAN, PPP3CB, IFT25, GSTT1, GPM6A, CD8A, UGT2B17,
MT1G, SGSM2, DEGS1, CROCCP2, MDFIC, RBX1, TTC38, PAFAH1B1, DEAF1, FRZB, ENO2, TENT4A, UGDH, NFIC, VEGFA, PRKRA, XYLT1, SERPINA1, HADHA, SDF4, CDC7, FOXA1, TIPRL, EPHA4

Gene list: PTK6
protein tyrosine kinase 6. The protein encoded by this gene is a cytoplasmic nonreceptor protein kinase which may function as an intracellular signal transducer in epithelial tissues. Overexpression of this gene in mammary epithelial cells leads to sensitization of the cells to epidermal growth factor and results in a partially transformed phenotype. Expression of this gene has been detected at low levels in some breast tumors but not in normal breast tissue. The encoded protein has been shown to undergo autophosphorylation. Alternative splicing results in multiple transcript variants. [provided by RefSeq, Jan 2012] (NCBI Entrez Gene Database, 5753)
Link: https://ncbi.nlm.nih.gov/gene/5753
